# RG-2833

Organism: Homo sapiens
Source: Enrichr library LINCS L1000 Chem Pert Consensus Sigs
Set type: genes differentially expressed after treatment with a drug or compound
Resource: https://maayanlab.cloud/sigcom-lincs/#/Download

Up-regulated or higher (247):
ABAT, ABCC3, ABHD6, ADGRG2, ADIRF, AEBP1, AHR, AKAP12, AKR1C2, ALCAM, ALDH1A3, ALDH3A2, ALOX5, ANPEP, ANXA6, ARHGAP29, ARMCX6, ARPC1B, ASAP3, AZGP1, BANK1, BDH2, BEX3, BLVRA, BST2,
BTN3A3, C1R, C1S, C3, CA12, CAMK2N1, CAV1, CAV2, CCL19, CD40, CD44, CD79B, CD81, CDC20, CDH1, CEACAM6, CFD, CFI, CHRDL1, CHST15, CLCN3, CLEC3B, CLU, CNN3, COL6A1,
COMP, CP, CPS1, CPT1A, CRABP2, CRISPLD2, CST6, CTSH, CXCL12, CYB5A, CYP1B1, DDIT4, DNAJC12, DUSP6, ECM1, EFHD1, ELOVL5, EMP2, EPHX1, EZR, FABP4, FADS1, FADS2, FAM114A1, FKBP1B,
FKBP9, FN1, FRZB, FSTL1, G0S2, G6PD, GALNT10, GLRX, GM2A, GPR137B, GPX3, GRB14, GRIK2, GSTA4, GSTM3, GULP1, HCFC1R1, HILPDA, HLA-DMA, HMGCS1, HSD11B1, HSPB8, ID1, ID3, ID4,
IDH1, IER3, IFI27, IFI6, IFIT1, IGFBP4, IGFBP5, IGFBP6, IL11RA, IL1R1, ISG15, ISLR, ITGAV, JPT1, KIAA0040, KMO, KRT19, KRT8, LAPTM4B, LEF1, LGALS3BP, LHFPL6, LPCAT1, LTA4H, LTBP3,
LXN, MAGEH1, MALL, MAOA, MAOB, MATN2, MGP, MLF1, MLLT11, MLPH, MMD, MREG, MS4A1, MSMO1, MSX1, MT1E, MT1F, MT1G, MT1H, MT1HL1, MT1M, MT1X, MT2A, MXRA5, MYOF,
NBL1, NDRG3, NMU, NNMT, NPY1R, NR0B1, NT5E, OLFML3, PALLD, PAPSS2, PCK1, PDGFRA, PEX11A, PFKFB3, PFKM, PHLDA1, PHLDA2, PLAAT3, PLAT, PLIN2, PLS1, PLSCR4, PNMA2, POLG2, PPP1R1A,
PRAME, RAB13, RAB29, RARRES2, RBP1, RGS16, RNASET2, RRAS, S100A10, S100A4, SC5D, SCD, SCNN1A, SDCBP, SEMA5A, SERPINE2, SERPING1, SFRP4, SGCE, SIDT2, SKAP2, SLC1A1, SLC2A5, SLC37A4, SLC67A1,
SLPI, SMC1A, SORD, SPINT2, SPON1, ST3GAL5, STEAP1, STX7, SULT1A1, SYBU, SYNPO, SYT17, TFPI, TFPI2, TGM2, TIMP1, TIMP3, TIMP4, TM7SF2, TMEM100, TMEM14A, TMEM176B, TMEM41B, TMEM45A, TMSB15A,
TNC, TNFAIP6, TNNT1, TPBG, TPD52, TSC22D1, TSPAN13, TSPAN7, TUBA1A, TUBA4A, TUBB2B, UBE2L6, UCHL1, UST, VAMP8, VAT1, VEGFA, VPS28, WASF1, WWTR1, ZCCHC24, ZFP36L1

Down-regulated or lower (245):
ABHD17B, ACTG2, ADH7, AGAP1, AGK, ALDH1A1, AP3D1, ATF3, ATF5, ATP5PF, AUTS2, AVEN, B3GAT1, BCAT1, BCL2L14, BHLHE41, BRCA1, BSG, BTBD3, BTG3, CALML3, CAMP, CARMIL1, CASP10, CASQ2,
CAVIN1, CCDC86, CCND2, CD48, CD84, CDC34, CDC42EP1, CDH18, CDK2AP1, CDS1, CEACAM5, CEACAM7, CHRM3, CHST2, CIAO3, CIZ1, CLCA4, CLDN1, CLDN10, CLDN8, CLNS1A, COL15A1, COL4A2, COL4A5, COL4A6,
CREB3L1, CRISP3, CRYBG3, CTPS1, CTSS, CTSW, CUL1, CX3CR1, CXADR, CXCL2, CXCL3, CYTIP, DAPK1, DDX21, DDX3Y, DEPTOR, DGKZ, DHDDS, DHX30, DKC1, DLK1, DMD, DNAJC6, DSC3, DUOX2,
DUSP7, ECPAS, EIF1AY, EIF3A, FBXL12, FBXL7, FBXW7, FCGR3B, FGFR2, FGFR3, FGL2, FKBP11, FYB1, GABRP, GNAI1, GNAS, GPNMB, GPR37, GPR87, GPX2, GRB7, GTPBP8, GZMB, GZMH, HBD,
HLA-DQA1, IFRD2, IKBKE, IKZF1, IL1RN, ITGA6, ITK, KANK1, KCNJ2, KCNMB1, KDM5D, KIAA0753, KLF4, KLF5, KRT13, KRT15, KRT5, KRT6A, LCP2, LDB3, LMNB2, LMO4, LONP1, LSM7, LSS,
LTF, LYZ, MAN2A1, MAP7, MAPK10, MAPK6, MAST4, MCOLN1, MCTP2, MECOM, MERTK, MICALL1, MMP1, MMP10, MMP12, MNAT1, MRPS2, MSMB, MUC5B, MYLK, NCLN, NDUFA6, NDUFS7, NEFM, NELFB,
NID1, NNT, NR1D2, NUCLEOLIN, ODC1, PABPC4, PAEP, PAK1, PAXIP1, PCDH9, PCNA, PCNT, PDE4D, PFKL, PHLDA3, PIEZO1, PIGR, PIP5K1B, PLEKHJ1, PLXNC1, PMPCA, PNKP, POLR2I, POSTN, PPIF,
PRKCH, PRMT2, PRPF4, PRUNE2, PSAT1, PSME4, PTPRD, PTPRZ1, PWP2, RBM28, RBPMS, RELN, RNH1, RPL36, RPS4Y1, RRS1, RYR3, S100A12, S100A8, S100A9, SCD5, SIK1, SLAMF7, SLC12A2, SLC6A8,
SMC2, SNAP25, SNCA, SOSTDC1, SPAG6, SPINK5, SPRR1B, SPRR3, SSBP3, STAP2, STUB1, SUMO3, SUV39H1, SV2B, SYNJ2, TACC1, TENT5C, TESC, TIGAR, TIMM13, TLE4, TLK2, TMEM158, TMEM63A, TMPRSS4,
TNFRSF17, TNFSF4, TP63, TRAPPC10, TRIM29, TRPM3, U2AF1, UBE2G2, UBE3C, UPF3B, UPK1B, UQCRFS1, USP9Y, VSNL1, WIPI1, WNT5B, XPO7, ZBTB38, ZFP36L2, ZNF264
